Hypoxanthine
Homo sapiens, Enrichr library LINCS L1000 Chem Pert Consensus Sigs

Set type: genes differentially expressed after treatment with a drug or compound
Resource: https://maayanlab.cloud/sigcom-lincs/#/Download

Up-regulated or higher (242):
TCF4 ASRGL1 LY75 ADA GSDME BBOX1 SRSF1 IPCEF1 KCNJ16 AHSG F3 SFRP1 HIRA PLEKHJ1 MS4A1 IDH2 FJX1 THSD7A RDX CD1E IGFBP2 GPX1 GNAS QDPR TG
CPVL IGF2BP3 PRR7 CTSH CAPG SPOCK1 RAD23B GTF2I RBMS1 EIF4B SINHCAF CYP4F3 MMP1 ARHGDIB COL9A3 GSTA1 SAMD4A EGLN1 CDK14 PAXBP1 AK4 SOBP CYP27B1 APOA2 ROPN1B
NDRG2 HLA-DOB ZNF589 VTCN1 PAK1 MPO IGSF3 DLST DIO2 PLOD2 ACSL3 CSRP2 ARHGAP29 MS4A3 FAM184A FRY AR CAV2 MTUS1 SERPINB2 APOH PDAP1 KCNJ15 PDE8B NPRL2
TRMT13 RFTN1 TFEB STEAP1 COL18A1 GTPBP8 ZFYVE21 MMP9 SLC43A3 HP GANAB TF HS3ST1 RPIA GLUL PROM1 EMX2 ZFYVE9 GABRP EML4 GLDC NRN1 GREB1 TMEM243 NES
SRSF7 NRP2 CHI3L2 MAP7 FKBP10 LTF TSPYL5 ATP10D IMPDH2 APMAP EREG DRC9 TSPAN5 CLIP4 ZNF281 CXCL1 RPL14 WDR82 PFN2 ITGB3 ALDH3A1 ARHGEF6 CD200 SLC26A4 ALB
LAT2 HMGN1 ALDH1A1 MSL1 CSGALNACT1 SLC15A2 UGT2B28 RARRES1 KRT23 TARBP1 SETD5 EFHD1 PSMD6 PTPRK ACTN1 GABBR1 CNN3 SLC25A37 NR2F2 CORO2B FMO1 VAV3 PDIA3 PRDM2 KIF14
RASGRP1 SMARCA1 BCL11A ZBTB18 HMGA2 CXCL8 ARL6IP5 TBC1D1 TREM1 RNF146 CAPZB PRSS12 SGK1 PKIA SYT17 PRNP NPY BPI LRIF1 ZNF512B NMB RAB38 CHPT1 SELL TRMT112
KYNU HHEX CCDC47 TRPM4 HNMT MMP8 ANPEP F5 TNFRSF11B CXCL5 PLEKHA1 ITPKB PDP1 SDC2 ASAP1 AKT3 SMAD1 CNOT4 SERPINA1 CNTRL DNAJA3 XPO7 OXA1L U2AF1 SLC5A6
GSTP1 CXCL6 DIO1 ANXA3 SALL1 CD40 ZFP36L2 SLC4A4 BMP4 LRIG1 CAPN3 PACSIN3 ABLIM1 MAL EXOSC4 TACSTD2 NOX4 CAMK2N1 BCL6 PPM1H ADM BICD1 CLDN8 LMO4 ZHX2
SERPINA3 DKK1 BCL2A1 IPO13 NUDT11 MYB GATM KHDRBS3 WASHC4 GPR37 FOS TTLL4 SMURF2 SLC2A10 ANXA1 OPN3 RSRP1

Down-regulated or lower (242):
INA, SIK1, SEMA3C, RGS1, LUM, CYTL1, CXCL12, MFAP4, XPOT, RTN2, VPS37B, COL16A1, CHRDL1, NPTX2, NELL2, OASL, CXCL10, CD163, AKR1C2, SLC12A2, LGALS4, NAMPT, CXCL14, CASP10, IFITM1,
DLD, TAGLN, KCTD5, ELF3, JCHAIN, C1S, LSM5, CARTPT, ADIRF, GIMAP6, CEACAM7, NOTCH1, CPB1, KRT1, WDTC1, TSPAN8, TNIP1, IFI35, MYO6, ST18, IFIT1, RTN1, ASS1, CALCB, NMNAT2,
TNFRSF1B, ASNS, ITPR3, MT1M, PRDX2, GOLPH3, SPAG1, XYLT1, CPA3, GPA33, PSAT1, JADE2, SLC12A7, SV2C, COL6A3, SRD5A1, SQSTM1, GNLY, DLK1, SYBU, PLA2G2A, HOXB6, AGTR1, NR4A2, ITM2C,
MAST4, ATP8B1, FBLN1, GCNT3, CDKN1A, ISG15, TIMP3, ACTC1, AVPI1, EPHB2, NPY1R, GRP, CFD, PDGFD, NXN, CNN1, EPYC, PTGDS, CHGB, RPS4Y1, SPINK1, ZNF160, BTBD3, AQP3, AOPEP,
MUC13, TUFT1, NXPE4, IFI44L, PHGDH, TCIM, KCNK3, COL14A1, CEMIP, IFIT3, CDH17, IFI30, CTH, LAMB3, GAREM1, FOXF2, FABP1, SFN, HSPB8, DES, OAS1, TRPA1, NDUFS6, PIM1, PRUNE2,
CEACAM5, GCH1, MOXD1, C1QB, EIF4EBP1, ELN, FEZ1, PIEZO2, CTSK, ATP2A3, CH25H, TPSAB1, DNAJC12, ZNF611, CXCL11, FGFR1, ZNF331, USP7, PDGFRA, DCN, TSPAN13, MYO1D, LPAR6, EPHA3, STK10,
VSIG4, SUPV3L1, HEPH, IL10RA, GAS6, SRGN, GRIA2, ATP10B, CEACAM6, C1QA, KLF5, DACH1, HMOX1, PTP4A3, CLIC5, RCAN2, CD55, PLEKHM1, LYPD1, DSE, AKR1C3, COL3A1, RSAD2, FABP4, LAP3,
ATF3, OLFML3, NEFH, LTBP1, LGALS3BP, RBM3, THBS1, PTPRN2, TOX3, CCL5, TRIM36, SNAP25, ABCC3, PELI1, IFI44, SAMSN1, KRT20, ADH1B, SIX1, IGF1, ADGRG2, CHAC1, UBE3C, NBR1, S100P,
MN1, CD8A, UBB, DKK3, SDC1, CREM, AKR1C1, CRISPLD2, MICAL2, IFI6, STUB1, CCL4, SPON1, QPRT, DMBT1, RABAC1, SORBS1, MMP2, INHBA, PID1, SPOCK2, GPX2, RBM34, NNMT, TAC1,
SCNN1A, STAB1, ACTA2, ACAA2, FRZB, PCSK1, GAS2, NCOA2, SYT1, PLAC8, HOXB7, SLC26A3, TNFRSF17, ABCA8, FKBP9, IFRD1, DSP
